Triclosan_NCI-H1573
Homo sapiens, Harmonizome dataset Tahoe Therapeutics Tahoe 100M Perturbation Atlas

Triclosan perturbation in NCI-H1573 cell line (Tahoe Therapeutics)

Set type: drug perturbation
Association: gene-drug perturbation associations by differential expression of gene following drug perturbation
Measurement: gene expression by RNA-seq

Increased expression (100):
- SLTM (SAFB like transcription modulator)
- CXCL8 (C-X-C motif chemokine ligand 8)
- GRAMD1B (GRAM domain containing 1B)
- BLZF1 (basic leucine zipper nuclear factor 1)
- HSP90AA1 (heat shock protein 90 alpha family class A member 1)
- NSUN6 (NOP2/Sun RNA methyltransferase 6)
- SEMA3C (semaphorin 3C)
- LANCL2 (LanC like glutathione S-transferase 2)
- CEMIP (cell migration inducing hyaluronidase 1)
- ST14 (ST14 transmembrane serine protease matriptase)
- ITGA2 (integrin subunit alpha 2)
- HSP90AB1 (heat shock protein 90 alpha family class B member 1)
- TOP1 (DNA topoisomerase I)
- LAMA4 (laminin subunit alpha 4)
- PM20D1 (peptidase M20 domain containing 1)
- SAMD4A (sterile alpha motif domain containing 4A)
- TES (testin LIM domain protein)
- TJP1 (tight junction protein 1)
- SYAP1 (synapse associated protein 1)
- ELL2 (elongation factor for RNA polymerase II 2)
- NR4A3 (nuclear receptor subfamily 4 group A member 3)
- ARIH1 (ariadne RBR E3 ubiquitin protein ligase 1)
- MYL6 (myosin light chain 6)
- BMP6 (bone morphogenetic protein 6)
- MSN (moesin)
- AREG (amphiregulin)
- FZR1 (fizzy and cell division cycle 20 related 1)
- NR3C1 (nuclear receptor subfamily 3 group C member 1)
- MACC1 (MET transcriptional regulator MACC1)
- BZW1 (basic leucine zipper and W2 domains 1)
- SFPQ (splicing factor proline and glutamine rich)
- SRSF5 (serine and arginine rich splicing factor 5)
- NFKB1 (nuclear factor kappa B subunit 1)
- ATP2B1 (ATPase plasma membrane Ca2+ transporting 1)
- STC1 (stanniocalcin 1)
- JMJD1C (jumonji domain containing 1C)
- RTN4 (reticulon 4)
- NEDD4L (NEDD4 like E3 ubiquitin protein ligase)
- SPAG9 (sperm associated antigen 9)
- RUNX1 (RUNX family transcription factor 1)
- IMMP2L (inner mitochondrial membrane peptidase subunit 2)
- ERRFI1 (ERBB receptor feedback inhibitor 1)
- IRS2 (insulin receptor substrate 2)
- ABL2 (ABL proto-oncogene 2, non-receptor tyrosine kinase)
- GLS2 (glutaminase 2)
- HSPA8 (heat shock protein family A (Hsp70) member 8)
- DNAJC5 (DnaJ heat shock protein family (Hsp40) member C5)
- BNIP3L (BCL2 interacting protein 3 like)
- MT2A (metallothionein 2A)
- YBX3 (Y-box binding protein 3)
- LRP12 (LDL receptor related protein 12)
- HOMER1 (homer scaffold protein 1)
- SON (SON DNA and RNA binding protein)
- AKAP9 (A-kinase anchoring protein 9)
- YTHDC1 (YTH N6-methyladenosine RNA binding protein C1)
- SIK3 (SIK family kinase 3)
- ITPR2 (inositol 1,4,5-trisphosphate receptor type 2)
- EXT1 (exostosin glycosyltransferase 1)
- PLAUR (plasminogen activator, urokinase receptor)
- SGMS2 (sphingomyelin synthase 2)
- EZR (ezrin)
- MYOF (myoferlin)
- BCAR3 (BCAR3 adaptor protein, NSP family member)
- FAT1 (FAT atypical cadherin 1)
- DSCAM (DS cell adhesion molecule)
- DAPP1 (dual adaptor of phosphotyrosine and 3-phosphoinositides 1)
- KCNMA1 (potassium calcium-activated channel subfamily M alpha 1)
- DST (dystonin)
- SMOC1 (SPARC related modular calcium binding 1)
- HIVEP2 (HIVEP zinc finger 2)
- TMF1 (TATA element modulatory factor 1)
- TSC22D2 (TSC22 domain family member 2)
- SMYD3 (SET and MYND domain containing 3)
- DDX5 (DEAD-box helicase 5)
- RABGEF1 (RAB guanine nucleotide exchange factor 1)
- CTNNB1 (catenin beta 1)
- RPS2 (ribosomal protein S2)
- PNN (pinin, desmosome associated protein)
- NME7 (NME/NM23 family member 7)
- STAT1 (signal transducer and activator of transcription 1)
- RPS12 (ribosomal protein S12)
- ZC3H13 (zinc finger CCCH-type containing 13)
- ATXN1 (ataxin 1)
- MYO5B (myosin VB)
- UBE3A (ubiquitin protein ligase E3A)
- OXSR1 (oxidative stress responsive kinase 1)
- APLP2 (amyloid beta precursor like protein 2)
- CHD1 (chromodomain helicase DNA binding protein 1)
- EIF3A (eukaryotic translation initiation factor 3 subunit A)
- SPRED1 (sprouty related EVH1 domain containing 1)
- SSB (small RNA binding exonuclease protection factor La)
- EXOC6B (exocyst complex component 6B)
- HNRNPA2B1 (heterogeneous nuclear ribonucleoprotein A2/B1)
- PPP1R15A (protein phosphatase 1 regulatory subunit 15A)
- DIAPH1 (diaphanous related formin 1)
- TPM3 (tropomyosin 3)
- KLF6 (KLF transcription factor 6)
- KDM5A (lysine demethylase 5A)
- DNAJB11 (DnaJ heat shock protein family (Hsp40) member B11)
- AHR (aryl hydrocarbon receptor)

Decreased expression (100):
ERO1A, GAPDH, EGFR, TMSB10, TXNRD1, PTMA, LRP1B, ACTG1, RPL35A, PKM, ZMYND8, S100A10, NDRG1, TPT1, CEACAM6, FTL, SEMA4B, CST3, PTPRM, SLC38A1, RPS25, EFNA5, AHNAK, RPLP1, FTH1,
SCD, KRT7, HDLBP, HSPA5, ASPH, ANXA2, RPS24, PTGS2, LOC112694756, IGFBP3, PATJ, ATP1B1, PGK1, WASF2, P4HA1, FNDC3B, AKR1C1, RPL34, TMTC2, DDX17, HLA-B, AGAP1, H1-0, SMAD3, TMEM165,
CCND1, SOD2, RICTOR, BIRC3, CAV1, GPC6, KCMF1, SHANK2, GNPDA1, S100A9, TRIM56, VOPP1, RPS23, LPP, RPL31, IER3, S100A11, PDE8A, THSD4, PTPN12, HERC4, GPRC5A, BAIAP2L1, RPS27A, SEC61G,
RIN2, ANKRD10, RPS29, PPFIA1, KRT8, NRIP1, ATG7, KPNB1, CAPZA2, SBF2, RPL8, AGR2, RBPJ, FBXO11, HSP90B1, TBC1D8, EGR1, GNAS, SLC7A11, MYL12A, RAB10, CUX1, ASH1L, EGLN3, LDHA
